Experiment: STAT1 DEFICIENT MOUSE GSE48970 CREEDSID GENE 1520 DOWN
Species: Mus musculus (genes given as human orthologs)
Database: ChEA3 benchmark signatures
Content: genes that go down after a single transcription factor is knocked out, knocked down or overexpressed (GEO study)

Genes (211):
H1-3, DEFB104A, MIR342, BMPR1A, SCARNA8, EXOG, INSL6, MIR27B, SLN, CNN3, MIR19A, LIFR, MAP3K9, ARR3, SNORD73B, LOX, PDGFC, ZMYM1, ANKRD12, CIRBP, FABP3, ITGB3BP, MIR99A, BAG3, NEXN,
LCE1B, CTTN, MIR532, PHLDA3, MORC4, CD5L, CYP2R1, FSD1L, PAM16, RNF7, CYSLTR2, MOCOS, NCK2, RSPH9, SNORD32A, DNASE1L3, TENT5C, HNMT, RBM44, PTPN20, ZC3H12B, PLAAT3, RIDA, MRGPRF, PHLPP1,
BATF2, PLOD2, MBNL3, CHIC2, ZFP36, ICA1, TREML2, CBLB, MIR499A, TNFSF10, SDC2, SEC22A, SENP8, MIR222, NANOS1, NEO1, ZNG1A, CTSE, ARHGEF18, ASPH, COX11, DIS3, MIR15B, AXL, ARHGAP29,
IGKC, NAT1, CCKAR, ADGRF4, OASL, SNORD52, SNORD22, KYNU, CLEC9A, PLK2, SFXN4, FGL2, NRG4, MCOLN3, LGSN, ENKD1, CFAP210, NBEA, CREG2, KIAA1217, GADD45B, PTCHD1, PLSCR4, DCAF17, REPS2,
MIR20B, GDF3, FAN1, CCL8, RRS1, KCNA4, MIRLET7D, MIR505, RNF144B, KLHL12, ADRA1A, SNORD87, ECHDC1, PDE7B, TMEM67, PPFIBP2, PDCD10, CPNE8, CIBAR1, CD69, PRR5L, SNORD33, PLPPR1, NPTX1, GLRX2,
XCR1, TM4SF1, ASPN, MIR142, ADAM1A, SCEL, LIN9, STARD6, H2AC8, PLSCR1, LIPN, TSPAN13, CSF1, WDPCP, SATB2, MAMDC2, SNORD61, RSAD2, SLC39A10, CCDC148, SGCE, PCP4L1, MYO1D, CATSPERZ, RGS2,
AHNAK2, FRMD6, MIR17, ETFBKMT, CMAHP, GBP4, TMEM74, AIG1, CXCL9, KCNRG, TCEAL1, XRCC5, FLRT2, FLT1, DACH1, EYA1, GSTP1, EYA4, GAS5, FRK, OTUD1, CD83, CD200R1L, HCN1, TMEM107,
ADGRE5, JCHAIN, NOSTRIN, GDF15, HYAL1, PRELID3A, MCPH1, IFI44, RGS18, NAPSA, CACNA1A, RRAGB, SNORD68, SERPING1, EFR3B, TCAF1, RGS1, HTR2B, SLC24A5, CASP1, SEMA3C, TUBE1, TFAM, FBXO48, CSPG4,
SKA1, RAB4A, GPR21, ARHGAP32, FMR1NB, ADGRA3, GSPT2, RPL13A, KLHL24, FAT3, PNMA3
